Organism: Homo sapiens
Source: Enrichr library RNAseq Automatic GEO Signatures Human
Set type: genes differentially expressed between conditions of a GEO RNA-seq study

Up-regulated or higher (250):
AC023283.1, ABHD17B, ZC3HC1, NEK5, RAD54L2, LRR1, FAM120AOS, PPP1R8, DUSP18, BCKDHA, RP11-641D5.1, GCOM1, NHLRC1, HSD17B7P2, TFB1M, RP11-47I22.4, ZNF354A, RP11-10O17.1, MRPL40, TTC9C, MTRFR, NIF3L1, DDX52, PTBP2, MPV17,
RP11-468E2.2, RP11-111F5.2, RPP30, ZNF140, METTL25, CDC14A, RP11-500M8.7, CSKMT, RP11-722G7.1, ARMC10P1, RP11-15K19.2, YTHDF1, EEF1A1P19, ZNF630, TZMP1, CH17-64J14.4, SRBD1, IP6K1, NLGN3, HDAC8, RERE, TRIM73, CCDC150, PGBD4, CH17-258A22.4,
RIMBP3, SARM1, H4C15, CNOT6LP1, DNAJC16, LIN37, TAF6L, GJD3, ZDHHC9, TOMM22, TCEANC2, BRWD3, ANAPC1, FERMT3, EEF1B2P3, PPHLN1, DET1, RP11-274B21.3, ZNF816, THEM4, COG1, RP11-903H12.5, PEX12, DNTTIP1, ZNF568,
ZNF8-ERVK3-1, RP11-848P1.9, ZCCHC4, GIN1, CTD-2574D22.6, ZNF823, AC069368.3, HAUS2, EID2B, ZNF585B, ZNF764, ZNF625, USP27X, HNRNPUL2-BSCL2, KGD4, ABCC11, SLC25A21, SFI1, IGLV5-52, ZNF805, ZNF771, SEC16B, NPIPB5, RP11-33O4.2, EYA3,
RBM4B, AC004813.1, RP11-665C16.9, BLOC1S5-TXNDC5, ZNF586, C22orf23, RP11-10G12.1, CATSPERT, AGAP5, BLZF1, TRIM6-TRIM34, FTH1P10, HDX, ZNF337, NEDD8-MDP1, ZNF841, PEX16, KANSL2, XAB2, RPL13AP3, KRI1, DEPDC5, RPSAP52, TMEM185B, TBC1D31,
GSK3A, BRCC3, ZNF385A, GPR135, MED31, GTF2IRD2, ACAD8, MFAP1, UIMC1, RPL4P4, ZXDA, WDR59, RPGR, ZNF681, ERCC3, ICAM3, PPP6C, ZSCAN16, RP11-313P13.4, RP11-603J24.9, FNTB, CISH, ZNF280B, PHKG2, SEPSECS,
MTMR12, MEAF6, ERCC5, TSSC2, UQCRHL, RP11-96O20.4, PDE6D, TMEM38A, TLCD1, ZNF286A, AGBL3, H3P6, NEK3, UHRF2, RAET1G, SNURF, GPR75, VPS52, SMIM11B, POLE3, FAM156A, RAB4B-EGLN2, ZNF429, STK4, PDZD11,
ZNF526, GLI4, C2orf92, SRP9P1, MRPS31P5, RP11-2C24.9, MICAL2, DDX20, RP4-756H11.5, RND2, EEF1A1P38, CSPG4P11, CEP76, KIF9, LCMT2, UBE2F-SCLY, CIPC, VPS53, MCPH1, MTCO1P40, DRC9, PLEKHA8P1, ZNF30, PSORS1C1, PIGH,
ZSCAN20, AC093616.4, RPL36A-HNRNPH2, PIWIL4, ZFP92, POLR2J3, GTF2IP12, REC8, PTCD3, PABIR1, RP11-274B21.1, ZNF19, CTCF, CTD-2207O23.12, COG7, ZBTB40, TERF2, CENPS, ZNF438, RP11-80H18.3, ABHD18, FGFBP3, ZNF562, NUBPL, RAD54B,
ANKRD36B, CDKAL1, KCNC4, SPAG16, ZNF875, MTFMT, AGO3, TOPORS, RP11-309L24.4, TOP3B, STAG3L3, PCDHGA1, GBA1LP, LSM12P1, TOGARAM2, KIF6, TICAM2, CEMP1, RPL17-C18orf32, ISCA1P1, TUBA8, RP11-849H4.2, NUDT19, VTI1A, ZNF774

Down-regulated or lower (250):
USP15, VCF1, AC104534.3, GINS1, GPKOW, SFT2D1, TMEM79, SCO2, CTC1, ARL2, ZNF76, TAS2R14, FAM174A, GLUD1, ZNF425, RP11-465B22.3, RP4-635E18.9, PSMG4, ZNF596, STK11IP, AC007919.18, RP13-582O9.6, RP1-199J3.5, SLC25A13, KYAT1,
FAM216A, CEBPA, CTD-2287O16.1, ATRIP, TPH2, DAMA-236L13.20, SENP3-EIF4A1, IL17RB, SLC60A2, RP11-73M18.2, TRIL, ZBTB17, ZNF736, CTD-2331H12.8, NSUN3, CCDC152, GDAP2, U47924.6, ETV2, SPECC1L-ADORA2A, SOX15, AC083899.3, TLCD4-RWDD3, ZNF483, PMS2P7,
CCDC149, RAD52, ZNF311, MTIF2, QTRT2, RP11-680G24.4, RP11-196G11.1, SLC22A20P, CD2BP2, CCDC157, H3-3A, PCDHGA4, ZMAT5, ZNF808, LA16C-431H6.6, ZC3H11B, ALG14, CDKL3, FLYWCH2, RP11-475C16.1, GNRH1, NSL1, ZNF571, CTD-2192J16.17, ZNF205,
PRELID1P1, IFT43, FAM156B, CTD-2192J16.20, CCDC7, CDK5R1, TM2D2, NYAP1, PTS, CHURC1-FNTB, TRAPPC9, CMTR2, RP11-43F13.1, C1orf35, AMER1, MRPS14, RFX1, TMX2-CTNND1, HAUS5, SNRPE, PEX39, ZNF708, C8orf44, NDUFB7, ZNF7,
PEX7, RAPGEF3, CTC-454I21.3, CTD-3138B18.4, NPHP3-ACAD11, RP11-408P14.1, PPIE, NIBAN3, RP1-317E23.6, LIN7B, HEATR5B, NBPF25P, PATZ1, RASA4CP, FGD4, AC007192.4, C7orf25, PCDHB10, RIMBP3C, AADAT, AC004556.1, FCF1P2, AC068533.7, NEURL2, TIMP4,
DCLRE1C, AL049829.1, SLC25A1P5, CBX2, RP11-45M22.4, PRELID3A, CA5A, PEX3, MED30, TOE1, VWF, RO60, TRIM34, RRP1B, ATP9B, TUBGCP5, MPHOSPH6, H4C14, DPY19L2P3, ERICH1, CTC-435M10.3, RP11-77K12.1, UQCC5, PABIR3, FAAH,
DNAAF2, MREG, STAG3L2, PARS2, ZNF669, KPTN, AP000936.1, C6orf47, SMIM11, MEX3C, RPL13AP5, NVL, BPNT1, BFSP1, RP11-514P8.6, NUTM2B, TMED7-TICAM2, TAF12, RINL, ZFAND2B, AUNIP, FBXO6, COG3, SMG1P1, RP5-1022E24.6,
SMIM13, PIH1D1, ZNF566, GRAMD4P3, ZNF200, NIPSNAP3B, COA6, ZNF69, ALG10, RELL1, MYO18A, FLT3LG, APC2, XPOTP1, AMN1, RP11-458D21.5, OXCT2, RP11-234B24.6, ZNG1F, TOGARAM1, ZNF777, ARHGEF39, MRPS15, BMS1P10, ZNF559-ZNF177,
GADL1, HMGN2P46, EEF1A1P24, CEP164, ZUP1, PYURF, BCL2L12, SMN1, ZNF283, NLE1, CH507-9B2.4, SESN1, APOM, RRP8, PALB2, PEX11G, ANAPC10, CCDC32, CINP, RHBDL2, IQCC, COMMD6, SMIM8, GSTT2, TIPIN,
RPL10AP2, RP5-1021I20.4, CCDC61, ZNF784, AC011530.4, SERF1A, RP11-432B6.3, ANAPC2, AP000275.65, AGAP9, GALT, RP11-244H3.4, PIP4P1, SNPH, FSBP, ENO1P4, AP4S1, UBE2SP1, PRRT1, ZNF45, HSD17B7, RP11-552F3.12, SARS2, ZNF628, SMIM10L1

Set: Craniofacial Periosteum-Derived Source Engineering GSE149167 1
Study: GSE149167
